Organism: Mus musculus (genes given as human orthologs)
Source: ChEA3 benchmark signatures
Content: genes that go down after a single transcription factor is knocked out, knocked down or overexpressed (GEO study)

Genes (258):
EIF3D GVINP1 RPSA SMIM15 SELENOK KLHL42 RPL7A AHSA2P EIF3F PPP2CA MBD6 GATA2 KTI12 LLPH PPAN AHSA1 SEC23B SAMD9L PROCR TMEM87A DEF8 RBMXL1 RPL36A FUT8 DDOST
EMILIN2 GRAMD1A MYB HSPH1 KLF9 CSE1L SMIM3 IL5 MUC13 MYBBP1A RNH1 CORO2A TGM2 IGHM PHKG2 PSMA4 NMI EGR1 DNAH11 TNFRSF25 MRPS6 ISG15 SMYD2 RPS19BP1 CIC
TAP2 JCHAIN LGALS3BP IGHG1 TOMM34 MYCN IFITM3 PDCD6 PYGL KCNN4 KCNJ14 RPL10A NINJ1 YBX3 PPA1 LYL1 XIST IGLC2 PIM1 AFAP1L1 HMGN3 MOGS KLHL6 MRTO4 GARS1
ETFB PRPF19 TMEM40 LDHA ALDOA SOCS2 NLRC5 HSPE1 UBXN1 NSUN2 GLO1 TFEC CLK1 SNX17 TSR1 CHORDC1 CACYBP CLEC2D COL4A2 TIMM23 RBM45 PPIL1 RBCK1 RPL38 LRRC8A
TECR FAU MRPS12 CTSE TMBIM6 PPRC1 NFKBIA RBM43 TPI1 RPS23 XAB2 MACROH2A1 LY6E RPL4 UQCRC1 PAIP2 GFI1 KDELR1 SLC3A2 TMEM98 MPDU1 DNAJA1 PPIC CCT5 RPL22
PKM DGKZ MCL1 RBBP7 TBXAS1 ADGRG1 NDUFS3 USPL1 ABCG2 RPN2 CCT6A SPNS2 RPLP1 MRPL12 CCT7 TCP1 DYNLL1 SELENOS POLR3GL MED7 DCTPP1 SRP9 NEAT1 GNL3 HSPD1
CAPN15 RUVBL1 TJP1 CCNL1 HSP90AB1 TEK PCBP1 TUBA1B NOMO1 TRAF3IP3 EEF1A1 JAGN1 CSGALNACT1 DDIT4 SHISA5 FIZ1 NFE2 DNAJB9 DOCK2 TIE1 IRGM TSPAN4 ANKRD13A PRPF8 ANGPT1
PTTG1IP NUDC PDXP TMEM176B TNIP1 IRF1 PARP12 MAZ EIF4A2 ACO2 KRT18 RPL36AL RNASEH2B RGS1 SNX3 TUBA4A HSPA5 MTMR9 XBP1 PRPSAP1 NAP1L4 CISH EIF1B MANF RPL6
SENP3 IGHG3 LARS1 ATP5F1B LRWD1 RPL3 SLC18A2 PIGQ PSAT1 ALDH1A1 HSPA1B NPLOC4 CPNE2 PIK3IP1 STIP1 MYL10 SARAF TLE5 S100A6 DSTN F2R LMO2 DNAJB1 JDP2 VAMP8
HLF TRIM28 CALR RPL12 NOP2 NUPR1 C1QBP PSAP RCN3 ARAP1 TUBA1A TPST2 NOP56 DUSP5 GSTP1 MRPL24 NUCB1 SLCO4A1 PLAAT3 UBA7 SPCS3 HK2 VCP GCSH FBXO9
GAR1 SRPRA PSMB10 SRM CCT3 IFI27 MFNG DCAF13

Experiment: SRF KO MOUSE GSE23556 CREEDSID GENE 175 DOWN
